OAZ2
Homo sapiens, Harmonizome dataset LINCS L1000 CMAP CRISPR Knockout Consensus Signatures

ornithine decarboxylase antizyme 2. The protein encoded by this gene belongs to the ornithine decarboxylase antizyme family, which plays a role in cell growth and proliferation by regulating intracellular polyamines. Expression of antizymes requires +1 ribosomal frameshifting, which is enhanced by high levels of polyamines. Antizymes in turn bind to and inhibit ornithine decarboxylase (ODC), the key enzyme in polyamine biosynthesis; thus, completing the auto-regulatory circuit. This gene encodes antizyme 2, the second member of the antizyme family. Like antizyme 1, antizyme 2 has broad tissue distribution, inhibits ODC activity and polyamine uptake, and stimulates ODC degradation in vivo; however, it fails to promote ODC degradation in vitro. Antizyme 2 is expressed at lower levels than antizyme 1, but is evolutionary more conserved, suggesting it likely has an important biological role. Studies also show different subcellular localization of antizymes 1 and 2, indicating specific function for each antizyme in discrete compartments of the cell. Alternatively spliced transcript variants have been found for this gene. [provided by RefSeq, Dec 2014] (NCBI Entrez Gene Database, 4947)

Link: https://ncbi.nlm.nih.gov/gene/4947
Set type: gene perturbation
Association: gene-gene associations by differential expression of gene A following perturbation of gene B
Measurement: gene expression by L1000 assay

Increased expression (249):
RPS4Y1, MAP7, KDM5D, EIF1AY, COQ8A, S100A7, MAGEA3, NRCAM, CXCL14, ZNF589, ESRP1, GPM6A, NFKBIE, TACSTD2, DDX3Y, PERP, FABP7, ANOS1, SRPX, TFF3, PUF60, GPNMB, PMP22, MAGEA12, GNAS,
HSPB8, HEY1, SYNM, DSP, NEBL, RAB25, WFDC1, TNNT1, CRYAB, HLA-DMA, CCNF, FZD5, USP9Y, PBX3, APOD, INSM1, EPB41L4B, MAGEA1, CALML5, CXADR, MAOA, CD36, HOPX, PAPSS2, TTN,
TUFT1, EPCAM, PPL, SAMD4A, TENT5A, TYRP1, EMP2, MEF2C, TPD52, COBLL1, ACTG2, TNNC1, RNH1, FABP4, DPYSL3, AMDHD2, GPM6B, PTGER4, FXYD3, DSG1, TCF4, FAR2, DES, MTCL1, NFATC3,
ANK2, H2AC8, ADAMTS1, PTPRZ1, PALLD, THBS2, GAL, AQP3, ADGRG6, CARMIL1, TNC, SLC16A6, SERPINB5, IGSF3, NUSAP1, GGCT, ERMP1, JCHAIN, ATOX1, PDGFRA, EGLN3, MREG, DNAJC12, DST, H2BC5,
HLA-DRA, ACTC1, SLC12A2, BHLHE41, BCHE, SPINK2, MAF, KLF4, CLCA2, SYT17, CHPT1, TP63, PLCB4, KLF11, PAM, NCALD, CNR1, RFTN1, NUAK1, ARL6IP1, HSPA2, TTTY15, QPCT, HMG20B, CD200,
CTSK, SCGB2A2, PDLIM3, SPOCK1, LYPD3, ACTA1, MYBPC1, PRAME, CYC1, MPDZ, TRIM9, KRT7, MYL2, CRIP1, MYH11, TMEM176B, TUBB2A, KLHL41, DAB2, ACTA2, ASCL1, DUSP10, SPARC, HTATIP2, ITIH5,
HLA-DPA1, CYP26B1, PRUNE2, HPGD, PCOLCE2, IRF8, MAGEA11, IMPA2, NDRG1, ST18, WWC1, SHROOM2, KRT1, ABCG1, ZNF106, PTCH1, HSP90AB1, MID1IP1, SERPINF1, GALNT7, FARP1, L1CAM, GPRC5B, SPRR2B, GREM1,
ATP2B4, ADA, FUT9, CTSV, CCP110, YBX3, PDLIM5, IFI27, PWP1, PHF10, ASPN, PROM1, SCD5, LOC105375355, ID4, RALBP1, NES, DCLK1, RAB29, CDYL, BMP7, TSPO, TCIM, PRKY, WWTR1,
MYCN, PPFIBP2, HSPB3, CFD, NLGN1, WDR26, MYOT, TFAP2C, SLN, FHL1, TOX3, CADM1, ATP6AP1, LORICRIN, PSMD10, CPE, LIMCH1, CAPN3, S100A14, PARP8, ATP9A, TPM2, IL13RA2, GLRX5, VCP,
CORO1C, UBAP2, ZDHHC11, RND3, MYCL, RPS6KA2, VLDLR, MYOZ2, MYL1, DKFZP586I1420, DNAJA1, ATP5F1B, MTMR1, PMS2P3, PRSS21, CHGB, IQCK, TMEM45A, HNRNPH3, FZD10, LPXN, KRT2, SSX1, GNG12

Decreased expression (250):
XIC, SERPINA1, SIRT3, CHI3L1, ANPEP, IKZF1, NRGN, SNAP25, CRK, MDK, POLR2D, ADI1, PRR7, PPBP, IL7R, ALB, SMC1A, THBS1, STEAP1, PEG3, S100A12, EIF5A, IL6ST, SLC7A11, OLFM4,
AREG, SRC, ADORA2B, CNN3, TRIB2, ICAM2, EREG, GIMAP6, PF4, LST1, IFITM2, FAM171A1, FGG, SEC62, RCBTB2, ABCC3, RASGRP1, AHSG, H1-0, MAGT1, STC2, PLAAT4, SMOX, XAF1, LYN,
LPAR6, C1orf54, TPBG, PENK, CASP10, MT1M, UGDH, GPX2, PDE4A, EPHX1, FZD2, NPY, MMP9, PXDN, CHST15, CDA, S100A9, FPR1, MT1E, APOH, AKR1C2, PPIB, ARID4A, F3, APOA2,
OXA1L, GMPR, TUBA4A, TST, RBM3, BRD4, BEX1, RGS4, HYOU1, FYB1, NUCB2, CASP1, IFNGR1, CES1, PLAT, CFI, CA12, DHRS3, MMP7, LYPD1, ADD3, CFB, NEFH, ABHD4, GPX7,
IFITM3, AKR1C1, TNFSF10, IFITM1, APOBEC3G, CEACAM6, CYP1B1, FCGR2A, IGFBP1, FCGRT, AMBP, DPYD, HPSE, LCN2, CD9, ORM1, CXCR4, GAS2, IVNS1ABP, ELOVL2, RGL1, KDSR, ARSL, ZNF91, CRABP2,
MAN2A1, SAMSN1, GPR88, GLG1, STT3A, RARRES1, GRK5, TBL1X, CLEC7A, ST6GAL1, GPX1, SLC2A3, PLIN3, EIF2AK3, TFPI2, FNDC3A, SLA, PGD, GPR65, ITK, PHLDA1, VAV3, RESF1, SULT1A1, ABHD6,
ITIH2, TNFAIP6, ASGR2, OSMR, TGFBR2, ZNF423, G0S2, COL6A3, IFRD1, EVI2A, CIB1, SLC35D1, IFI30, SLC39A8, AFP, P2RX5, EPAS1, BLVRB, KRAS, RPA3, CTSS, CYBB, DHRS9, PNKP, SV2C,
CP, LEPROT, VPS37B, GABRP, WNT5B, CLEC5A, IPO5, COMP, CLEC4A, UCHL1, IGFBP6, TMBIM4, CTSB, PRDX2, MMD, TIMP1, PGGHG, C5AR1, PYCR1, RBBP8, CDC20, TLR2, DNAJB14, CD38, DNAJB9,
KLF7, GPRC5A, PSTPIP2, LPIN2, PDE8A, WIPF1, ABCG2, ESR1, DCPH1, FUT8, DERL2, DBN1, YIPF5, LILRA2, GBP1, S100P, NAT1, EIF5B, ANKRD11, ZNF593, FCER1G, VEGFA, IL6R, FOXO1, HGD,
CDH2, FGA, SLC16A2, LILRB2, RNF216, LTF, SEC24D, NPM3, KDELR1, FCN1, SH3TC1, GABRE, MINDY1, SC5D, SULT1A2, DKK1, CYTIP, HSPA13, CD14, GIMAP4, AKIRIN1, TMEM223, CD93, TMBIM1, CD48
